Azauridine-1500 mg/kg in CMC-Rat-Bone marrow-1d
Rattus norvegicus, Enrichr library DrugMatrix

Set type: genes differentially expressed in rat or human cells and tissues after a compound
Resource: https://ntp.niehs.nih.gov/drugmatrix/

Up-regulated or higher (292):
Acta2, Adgre5, Ahcy, Akt1, Alox15, Alox5ap, Anapc5, Ankrd13c, Anxa1, Ap1s2, Arf4, Arhgdib, Arl8b, Arpc1b, Atp2b1, Atp5f1c, Atp5f1d, Atp5mc3, Atp5pb, Atp6v1a, Azi2, Bcap31, Bcas2, Bnip3l, Brd2,
Bst1, Btf3, Btg2, Ca2, Canx, Ccdc47, Ccl6, Ccni, Ccz1, Cd36, Cd37, Cd44, Cd48, Cd53, Cd63, Cd74, Cdc25b, Cdc42, Cdc42ep3, Cdc50a, Ceacam1, Cert1, Cfl1, Cggbp1, Chst12,
Cma1, Cnot8, Col10a1, Copa, Copb2, Cotl1, Cox5a, Cpne3, Creg1, Creld2, Cs, Csrp1, Cstb, Ctla2a, Ctsz, Cul3, Cxxc5, Cycs, Dars1, Ddx6, Degs1, Dennd5a, Dhrs11, Diaph1, Dnaja2,
Dnajc9, Dock8, Dohh, Dstn, Dusp7, Dynll1, Eif2s2, Eif5, Ermp1, Ethe1, Exosc5, Fam111a, Fbxw11, Fcna, Fcnb, Fech, Fmnl1, Fmnl3, Fth1, Gabarap, Gbe1, Gdi2, Grk2, Gspt1, H2ax,
Hck, Hipk1, Hmgb2, Hmgn1, Hmox1, Hnrnpa1, Hnrnpk, Hopx, Hp, Hsbp1, Hspa5, Hspa8, Hspe1, Ifit1, Il16, Inpp5b, Itgb2, Jchain, Kdelr2, Lage3, Lamp2, Lbr, Lcn2, Lcp1, Ldha,
Ldhal1, Lgals3, Lilrb4, LOC100910973, LOC120102456, LOC366772, LOC685548, Lrg1, Lrrfip1, Lsp1, Ly86, Lyz2, Marchf6, Mdh2, Memo1, Mgst1, Mki67, Mmp9, Mob1a, Mpnd, Mpp1, Mrfap1, Msl1, Msrb1, Myadm,
Myh9, Myo1g, Ncln, Ndufb10, Nek9, Nfe2, Nfe2l2, Cbfb, Nipsnap3a, Nisch, Nkg7, Nlgn2, Nme2, Nnt, Notch2, Npm1, Npy, Nudt21, Nudt4, Ostf1, Oxsr1, P4hb, Pabir1, Pan3, Papola,
Pcbp1, Pdia3, Pecr, Pgam1, Pgk1, Pglyrp1, Pias1, Plac8, Plbd1, Pnrc2, Ppp1cb, Ppp1r9b, Ppp2ca, Ppp2r1b, Prdx1, Prdx2, Prg2, Prkd3, Prpf38b, Prph, Prpsap2, Psma1, Psma2, Psma4, Psma6,
Ptdss1, Ptpn11, Ptpn18, Ptprc, Rab11b, Rab27a, Rab5if, Rac1, Ranbp9, Rbm3, Rbm39, Rere, RGD1563521, Rheb, Rhoa, Rhog, Rnasek, Rnf10, Rnf130, Rnf5, Rpia, Rpl10, Rpl10a, Rpl12, Rpl23,
Rpl6, Rps11, Rps19, Rps20, Rpsa, S100a9, Sdcbp, Sdf4, Sec11c, Selenof, Serp1, Sh3bgrl3, Skap2, Slc38a2, Slc40a1, Smap2, Smim14, Snw1, Srgn, Srm, Srsf11, Ssr2, Stard7, Stt3b, Sub1,
Sypl1, Tacr1, Tagln2, Taldo1, Tardbp, Tes, Tln1, Tmcc2, Tmed2, Top1, Tpm4, Tprg1l, Tram1, Trir, Tsc22d1, Tsc22d4, Tspan3, Ttn, Ttyh3, Tuba1b, Tubb4b, Tubb5, Txn1, Txnip, Uba2,
Ube2b, Ubqln1, Ucp2, Ugp2, Uhrf2, Uqcrc2, Uqcrh, Vdac3, Vim, Vsir, Wbp2, Wdr1, Ybx1, Ybx3, Ywhah, Zfp36l2, Zfp598

Down-regulated or lower (308):
Ckm, Eif2s1, Sap18, Rnf19a, Lig1, Srsf5, Alas2, Timm13, Coq7, Hbs1l, Pmvk, Saal1, Npc2, Klc1, Irf9, Glul, Tmem222, Rpl39, Blk, Fip1l1, Dut, Pcyt1a, Orm1, Zdhhc16, Hdac1,
Fam174a, Numa1, Pcsk7, Fam98a, Kansl2, Furin, Mgat3, Ccdc12, Eif3h, Akap17a, Ndufaf8, Osgep, Sod1, Vdac2, Acta1, Lsm8, Plcl2, Ypel3, Igfbp5, Rbm10, Nsun2, Puf60, Bach1, Fam120a, Fbxw5,
Cog2, Arrb2, Col1a1, Slc7a7, H2az2, Tcf19, Ciapin1, Pts, Supt16h, Pnp, Jade1, Ilk, Eef1e1, Ubqln4, Cib1, Carhsp1, Ifrd2, Dhrs1, Cep85, Gpbp1, Ythdf1, Hal, Rnps1, Cdk1, Dennd4b,
Nup210, Mcpt1, Zfp868, Luc7l2, Trak2, Psmb7, Polr2c, Cops4, Pycr2, Atp6v0b, Fem1b, Khk, Use1, Rexo2, Gypc, Nudt16l1, Polr1h, H1f0, Pfdn1, Fbxo7, Isca1, Ap2m1, Arid2, Dis3l, Mybpc2,
Ube2r2, Rps3a, Sf3b2, Anapc2, Atg101, Kifc1, Baz1b, Os9, Mrpl28, Rfc1, Cisd1, Atg12, Ncaph2, RGD1564906, Urod, Sdhb, Smarcc1, Dusp11, Anapc15, Eif3g, Rfc3, Mthfd2, Brpf1, Psmb3, Ypel4,
Sparc, Pum3, Haus4, Hddc2, Prc1, Hip1r, Ndufa3, Naxe, Guk1, Ckap5, Ccdc22, Atp5mf, Gnb1, Angel2, Rps17, Hmga2, Cnot9, Cdc45, Rpl21, Gda, C1qa, Hnrnpm, Minpp1, Tpt1, Stat2,
Haus7, Psmd9, Nme1, Pola2, Kcnn4, Ankmy2, Cnp, Tmem50a, Psmc4, Ndufb8, Phpt1, Xpo7, Tnni2, Adora3, Emc6, Vps4a, Ube2f, Mkrn1, Mad2l2, Bap1, Rpl32, Msl2, Yrdc, Gpsm3, Ube2l6,
Itm2c, Mif, Fn3k, Hypk, Anp32e, Incenp, Urm1, Arhgap21, Aif1, Churc1, Cdh1, Slc6a18, Kmt2b, Racgap1, Smad5, Abcb6, Kel, Thpol1, Fen1, Tle5, Nedd8, Cyb561a3, Gss, Tmem14c, Gmfg,
Rab11a, Adam15, Asb6, Pik3cd, Mtarc2, Actl6a, Lypla2, Arl4a, Eef1b2, Clk4, Casq1, Copz1, Cyb5a, Rsad2, Snrnp27, Map2k5, Usp3, LOC682398, Fancd2, Polr2i, RGD1561181, Rps6, Rps10, Polr2g, Rps15,
Tcp1, Stmn1, Banf1, Chd3, Lig4, Tnpo3, Alad, Sae1, Zmat2, Dapk1, Fbxo9, Dnase1l3, Lsm5, Psme4, Gata1, Itpa, Ubl4a, Thoc5, Slpi, Cmss1, Uqcc2, Gstp1, Spc24, Triobp, St3gal5,
Cdca8, Park7, Psmd2, Lyar, Prf1, Gsta2, Psmc2, Ptpn6, Hdgfl2, Abcb10, Mmp14, Git2, Anapc11, Tor1aip1, Med25, Psmd13, Casp2, Stx5, Pld2, Limd2, Cenpt, Rps8, Rai14, Tmpo, Phb2,
Pop7, Amfr, Manbal, Ndufb7, Ptp4a3, Zfp219, Samm50, Myl11, Ndufa5, HIST1H4B, Sert1, Cdkn2c, Prps1, Mta2, Cdk11bl1, Gpcpd1, Dnajc15, Popdc2, Tmem134, Ptpa, Sumo3, Dync1li2, Bloc1s2, Acly, Mob2,
Ppie, Ibsp, Pmpca, Gclc, Gripap1, Arl5c, Cox17, Ddx27
